Organism: Homo sapiens
Source: Enrichr library LINCS L1000 Chem Pert
Set type: genes differentially expressed after treatment with a drug or compound
Resource: https://clue.io/

Up-regulated or higher (89):
AAMDC ABAT ABCC6 ABHD4 ACAA1 ACSL1 ADH6 AHNAK AKR1C1 ALDOB AMACR APOC3 BEX1 BEX3 BLVRB C5 CEBPA CES1 CFB CYP27A1 DDAH2 DEFB1 ECHDC2 EHHADH EIF1AY
EPHB2 EPHX2 FADS1 FADS2 FOLR1 FOXO4 GC GDPD5 GPER1 GPX3 GSTA1 GSTA4 HDAC6 HDGFL3 HECA HMGCS1 HMGCS2 HMOX1 HOXA5 HP HSDL2 HSPA1A ID2 ID4 IL17RB
KCNJ16 KDM5A KDM5D KNG1 LMO2 MINDY1 MSMO1 NFIL3 PAH PBLD PCK1 PDCD4 PDLIM1 PDZK1 PDZK1IP1 PECR PNRC1 PSMB8 QPRT RASGRP1 SATB1 SCD SLC26A2 SLC4A4 SOX11
ST6GAL1 ST6GALNAC2 STAT3 STXBP1 STXBP2 TMSB15A TNFSF10 TSKU TSPYL5 TST TUSC3 VAT1 WNK1 YPEL5

Down-regulated or lower (118):
ACTG2, ADAM9, ADM, AEBP1, AKAP12, AREG, ARHGAP29, ASPH, BAG2, BOP1, C1QBP, CALD1, CCN1, CCN2, CD24, CEMIP2, CILP, CLDND1, COL10A1, COL14A1, COL15A1, COL1A1, COL1A2, COL3A1, COL6A2,
COL6A3, COMP, CRLF1, DCLK1, DCN, DDX21, DHRS2, DKK1, DPT, DUSP5, DUSP6, EGR2, EIF5A, EMP1, ENC1, EPHA2, EREG, ESR1, ETV5, FAM3C, FAP, FAT1, FHL2, FOSL1, GALNT7,
GEM, GLRX, GNG11, GPRC5A, GYG1, HBEGF, HES1, HK2, HOPX, ICAM1, IER3, IGF1, IGHM, INPP1, ITGAE, ITGB5, ITPR1, JAG1, KRT18, KRT19, KRT8, LIF, LOXL2, LUM, MAFF,
MALL, MARCKSL1, MLLT11, MYC, NNMT, ODC1, PDLIM3, PHLDA1, PHLDA2, PMP22, PNO1, POSTN, POU2AF1, PRPF4, RAPGEF5, RIOX2, RRS1, S100P, SERPINE1, SFRP4, SLC16A3, SLC25A32, SLC52A2, SOX4, SPARC,
SPARCL1, SPRY1, SPRY2, SPTBN1, STEAP1, SULF1, TACSTD2, TAF1D, THBS1, THBS2, TIMP1, TMEM45A, TMEM70, TNC, TNFAIP6, TNFRSF12A, UPP1, VCAN

Gene list: LJP005 HEPG2 24H-PD-184352-3.33
